Organism: Homo sapiens
Source: Enrichr library LINCS L1000 Chem Pert
Set type: genes differentially expressed after treatment with a drug or compound
Resource: https://clue.io/

Up-regulated or higher (128):
CARS1, ASNS, KLHL24, TNFSF10, RHOQ, PBX1, SH3BGRL, ATF4, GRB10, LAMB2, DDIT3, PROS1, PAPSS2, ORAI3, RABAC1, AARS1, HMOX1, SLC67A1, PENK, DNAJB2, NFIL3, CEBPB, SULT1A1, PHGDH, SPG11,
BLVRB, PNRC1, AHNAK2, SEL1L, TSC22D3, PCK2, TSC22D1, CX3CR1, ABHD4, COL21A1, WIPI1, DIAPH2, PDZK1IP1, MVP, SLC7A11, SHMT2, ST6GALNAC2, ARL6IP5, HERC6, FOLR1, CFB, NIBAN1, ASAH1, XPOT, IFI6,
MSRA, PSAP, CHAC1, NUPR1, SOD2, ASS1, CYFIP2, VDAC1, ALDH2, TRIB3, MAGED1, RNF187, EMP3, P4HA2, LITAF, LGALS8, ITGAM, IFITM1, ARHGEF2, CDIPT, HACD1, SARS1, MAF, YARS1, GOLGA8H,
WNK1, GRN, ALDH3B1, OPTN, SIDT2, CAPN3, THBS3, PYCARD, NARS1, CTH, MAGEA3, ABLIM1, SLC7A7, PLEKHA5, HEBP1, VAT1, SPATA20, GSTA4, DAB2, GARS1, MAGED2, PRUNE2, IL32, SPP1, PTP4A3,
ISG15, RRAS, SNCA, RBCK1, MTSS1, CCPG1, PSAT1, RHOV, IDH1, MINDY1, ATP2B4, GLS, TPP1, GPNMB, CBLB, WARS1, C1RL, TGFBR3, MTMR11, CXCL5, EPHX1, HERPUD1, CELF2, ANXA4, PYCR1,
NPIPA1, BEX3, SERINC3

Down-regulated or lower (145):
MYBL2, ACAT2, FOSL1, BTG3, DNAJC9, PTHLH, IER3, TSPAN13, CCNE2, TXN, MKI67, GMNN, SPC25, ANP32E, CCND1, POLE2, HJURP, TFDP1, MCM6, PLAT, FEN1, CDC42, GPRC5A, PBK, PNP,
VRK1, BNIP3, PTS, CDCA4, CDC6, TFAP2B, TUBB4B, NCAPD3, TUBB6, PLAU, MAD2L1, MOK, TBC1D9, IGFBP7, SRGN, CXCL14, DKK1, SLC16A3, ASPH, UBE2C, CASP2, TYMS, RFC3, CDC25A, DUSP6,
COL3A1, PPARG, HSPA1A, NETO2, DUSP5, MCM4, DTL, GINS1, ASF1B, SPARCL1, DHRS2, RFC2, F2RL1, COL4A2, RPA3, THBS1, PTMA, AURKA, MMP9, CXCR4, RFC5, CDC20, PHLDA1, ELK3, C2CD2,
CKS2, TACSTD2, AMD1, TSPAN8, CD24, ALDH1A3, MCM5, CCNA2, SDC2, GINS2, H2AX, RGS2, MAFF, RFC4, PRKAR2B, RAD54B, CSRP2, SIVA1, RGS4, CENPU, MCM2, BIRC5, RAB4A, RPA2, GAL,
GSTM3, CDK1, MCL1, BUB3, IGFBP3, NCAPG, MCM10, HAT1, MCM7, ARHGDIB, HMGB2, SFRP1, RCC1, SNRPD1, TRA2B, STK17A, SRSF3, PAICS, CSGALNACT1, PPIF, MSH2, CCN2, SRSF7, SLC20A1, ATAD2,
SRSF2, LMNB1, CCN1, NRGN, AURKB, TRIP13, ZWINT, SNRPG, SNRPB, RANBP1, KIF18B, FABP5, RRM2, STMN1, MARCKSL1, TM4SF1, CEMIP2, CCNF, H4C3, AREG

Set: LJP006 A375 24H-HG-6-64-01-0.37
